Niclosamide (olamine)_HOP62
Homo sapiens, Harmonizome dataset Tahoe Therapeutics Tahoe 100M Perturbation Atlas

Niclosamide (olamine) perturbation in HOP62 cell line (Tahoe Therapeutics)

Set type: drug perturbation
Association: gene-drug perturbation associations by differential expression of gene following drug perturbation
Measurement: gene expression by RNA-seq

Increased expression (100):
- CDH13 (cadherin 13)
- VIM (vimentin)
- COL5A1 (collagen type V alpha 1 chain)
- COL6A1 (collagen type VI alpha 1 chain)
- KCNMA1 (potassium calcium-activated channel subfamily M alpha 1)
- CXCL8 (C-X-C motif chemokine ligand 8)
- RPS6 (ribosomal protein S6)
- GOLGA4 (golgin A4)
- TXNRD1 (thioredoxin reductase 1)
- FTH1 (ferritin heavy chain 1)
- MYO10 (myosin X)
- TMSB10 (thymosin beta 10)
- ASPH (aspartate beta-hydroxylase)
- SLC7A11 (solute carrier family 7 member 11)
- NPM1 (nucleophosmin 1)
- THBS1 (thrombospondin 1)
- PLEC (plectin)
- EXT1 (exostosin glycosyltransferase 1)
- DST (dystonin)
- HSP90AA1 (heat shock protein 90 alpha family class A member 1)
- ANKRD11 (ankyrin repeat domain 11)
- PTK2 (protein tyrosine kinase 2)
- RPL37A (ribosomal protein L37a)
- TPT1 (tumor protein, translationally-controlled 1)
- COL6A2 (collagen type VI alpha 2 chain)
- NAV1 (neuron navigator 1)
- MYH9 (myosin heavy chain 9)
- TAS2R14 (taste 2 receptor member 14)
- RPL12 (ribosomal protein L12)
- SIPA1L3 (signal induced proliferation associated 1 like 3)
- LAMB3 (laminin subunit beta 3)
- EEF2 (eukaryotic translation elongation factor 2)
- RRBP1 (ribosome binding protein 1)
- IGF2 (insulin like growth factor 2)
- FLNA (filamin A)
- TRIO (trio Rho guanine nucleotide exchange factor)
- HSP90AB1 (heat shock protein 90 alpha family class B member 1)
- RPS8 (ribosomal protein S8)
- FNIP1 (folliculin interacting protein 1)
- RPLP1 (ribosomal protein lateral stalk subunit P1)
- COL6A3 (collagen type VI alpha 3 chain)
- HMGA2 (high mobility group AT-hook 2)
- AHNAK (AHNAK nucleoprotein)
- RAI14 (retinoic acid induced 14)
- HNRNPA2B1 (heterogeneous nuclear ribonucleoprotein A2/B1)
- PRRC2C (proline rich coiled-coil 2C)
- RPS12 (ribosomal protein S12)
- MAML3 (mastermind like transcriptional coactivator 3)
- USP34 (ubiquitin specific peptidase 34)
- RPLP2 (ribosomal protein lateral stalk subunit P2)
- IGF2BP2 (insulin like growth factor 2 mRNA binding protein 2)
- CRIM1 (cysteine rich transmembrane BMP regulator 1)
- FMNL2 (formin like 2)
- RPL11 (ribosomal protein L11)
- ANKRD28 (ankyrin repeat domain 28)
- ATXN1 (ataxin 1)
- AGAP1 (ArfGAP with GTPase domain, ankyrin repeat and PH domain 1)
- ZFAND3 (zinc finger AN1-type containing 3)
- RND3 (Rho family GTPase 3)
- NAP1L1 (nucleosome assembly protein 1 like 1)
- CALR (calreticulin)
- SQSTM1 (sequestosome 1)
- GRB10 (growth factor receptor bound protein 10)
- SMCHD1 (structural maintenance of chromosomes flexible hinge domain containing 1)
- MACF1 (microtubule actin crosslinking factor 1)
- WNK1 (WNK lysine deficient protein kinase 1)
- PMEPA1 (prostate transmembrane protein, androgen induced 1)
- MTDH (metadherin)
- HERC4 (HECT and RLD domain containing E3 ubiquitin protein ligase 4)
- SAMD4A (sterile alpha motif domain containing 4A)
- RPL19 (ribosomal protein L19)
- RPL26 (ribosomal protein L26)
- ERC1 (ELKS/RAB6-interacting/CAST family member 1)
- RPL9 (ribosomal protein L9)
- RPL37 (ribosomal protein L37)
- LUC7L3 (LUC7 like 3 pre-mRNA splicing factor)
- PTPRM (protein tyrosine phosphatase receptor type M)
- CLMP (CXADR like cell adhesion molecule)
- ACTG1 (actin gamma 1)
- ENO1 (enolase 1)
- RPS3 (ribosomal protein S3)
- APP (amyloid beta precursor protein)
- RPS17 (ribosomal protein S17)
- CAMTA1 (calmodulin binding transcription activator 1)
- NF1 (neurofibromin 1)
- GNAS (GNAS complex locus)
- TTC3 (tetratricopeptide repeat domain 3)
- AKT3 (AKT serine/threonine kinase 3)
- FMN1 (formin 1)
- RPL13A (ribosomal protein L13a)
- SFTPA2 (surfactant protein A2)
- RPS27A (ribosomal protein S27a)
- IARS1 (isoleucyl-tRNA synthetase 1)
- LPP (LIM domain containing preferred translocation partner in lipoma)
- PTMA (prothymosin alpha)
- MCTP1 (multiple C2 and transmembrane domain containing 1)
- NAV2 (neuron navigator 2)
- EEF1D (eukaryotic translation elongation factor 1 delta)
- RPS13 (ribosomal protein S13)
- GOLGB1 (golgin B1)

Decreased expression (100):
- GAPDH (glyceraldehyde-3-phosphate dehydrogenase)
- SERPINE1 (serpin family E member 1)
- ELL2 (elongation factor for RNA polymerase II 2)
- ERRFI1 (ERBB receptor feedback inhibitor 1)
- NDRG1 (N-myc downstream regulated 1)
- STC1 (stanniocalcin 1)
- PLOD2 (procollagen-lysine,2-oxoglutarate 5-dioxygenase 2)
- FAM13A (family with sequence similarity 13 member A)
- EGR1 (early growth response 1)
- CALM1 (calmodulin 1)
- P4HA1 (prolyl 4-hydroxylase subunit alpha 1)
- CDCP1 (CUB domain containing protein 1)
- HILPDA (hypoxia inducible lipid droplet associated)
- PABPC1 (poly(A) binding protein cytoplasmic 1)
- ERO1A (endoplasmic reticulum oxidoreductase 1 alpha)
- ZNF292 (zinc finger protein 292)
- LDHA (lactate dehydrogenase A)
- PHLDA1 (pleckstrin homology like domain family A member 1)
- TIMP1 (TIMP metallopeptidase inhibitor 1)
- FNDC3B (fibronectin type III domain containing 3B)
- UACA (uveal autoantigen with coiled-coil domains and ankyrin repeats)
- NAMPT (nicotinamide phosphoribosyltransferase)
- IGFBP3 (insulin like growth factor binding protein 3)
- USP3 (ubiquitin specific peptidase 3)
- SLC2A3 (solute carrier family 2 member 3)
- MAP4K4 (mitogen-activated protein kinase kinase kinase kinase 4)
- PGK1 (phosphoglycerate kinase 1)
- TXNIP (thioredoxin interacting protein)
- NUP58 (nucleoporin 58)
- HELZ (helicase with zinc finger)
- GPRC5A (G protein-coupled receptor class C group 5 member A)
- GBE1 (1,4-alpha-glucan branching enzyme 1)
- CLEC1B (C-type lectin domain family 1 member B)
- LOX (lysyl oxidase)
- PDIA3 (protein disulfide isomerase family A member 3)
- FAM162A (family with sequence similarity 162 member A)
- RBPJ (recombination signal binding protein for immunoglobulin kappa J region)
- PLAUR (plasminogen activator, urokinase receptor)
- BHLHE41 (basic helix-loop-helix family member e41)
- ENPP1 (ectonucleotide pyrophosphatase/phosphodiesterase 1)
- FOSB (FosB proto-oncogene, AP-1 transcription factor subunit)
- SPARC (secreted protein acidic and cysteine rich)
- UBC (ubiquitin C)
- DEPP1 (DEPP autophagy regulator 1)
- SSBP2 (single stranded DNA binding protein 2)
- RNF24 (ring finger protein 24)
- KLF7 (KLF transcription factor 7)
- MT1X (metallothionein 1X)
- JUN (Jun proto-oncogene, AP-1 transcription factor subunit)
- ARRDC3 (arrestin domain containing 3)
- NFKBIZ (NFKB inhibitor zeta)
- TOP2A (DNA topoisomerase II alpha)
- KPNA4 (karyopherin subunit alpha 4)
- SYAP1 (synapse associated protein 1)
- WDR45B (WD repeat domain 45B)
- RLF (RLF zinc finger)
- RYBP (RING1 and YY1 binding protein)
- ITGA2 (integrin subunit alpha 2)
- CNOT8 (CCR4-NOT transcription complex subunit 8)
- MEF2A (myocyte enhancer factor 2A)
- CLIC4 (CLIC family member 4)
- DUSP6 (dual specificity phosphatase 6)
- UBA6 (ubiquitin like modifier activating enzyme 6)
- EGLN1 (egl-9 family hypoxia inducible factor 1)
- HOOK2 (hook microtubule tethering protein 2)
- KMT2E (lysine methyltransferase 2E (inactive))
- VCL (vinculin)
- PDPK1 (3-phosphoinositide dependent protein kinase 1)
- NR3C1 (nuclear receptor subfamily 3 group C member 1)
- TNFRSF10D (TNF receptor superfamily member 10d)
- SERPINA1 (serpin family A member 1)
- TFG (trafficking from ER to golgi regulator)
- NR2F2 (nuclear receptor subfamily 2 group F member 2)
- LPIN2 (lipin 2)
- SGO2 (shugoshin 2)
- DOT1L (DOT1 like histone lysine methyltransferase)
- CKAP2 (cytoskeleton associated protein 2)
- SLC25A36 (solute carrier family 25 member 36)
- TENM2 (teneurin transmembrane protein 2)
- IRF2BP2 (interferon regulatory factor 2 binding protein 2)
- MIMS1 (mitochondrial inner membrane structural 1)
- KCTD9 (potassium channel tetramerization domain containing 9)
- ANKRD37 (ankyrin repeat domain 37)
- SKIC3 (SKI3 subunit of superkiller complex)
- INSIG2 (insulin induced gene 2)
- BSG (basigin (Ok blood group))
- NGLY1 (N-glycanase 1)
- WDPCP (WD repeat containing planar cell polarity effector)
- MXI1 (MAX interactor 1, dimerization protein)
- ADM (adrenomedullin)
- HERC3 (HECT and RLD domain containing E3 ubiquitin protein ligase 3)
- TMEM123 (transmembrane protein 123)
- PRELID2 (PRELI domain containing 2)
- CHSY1 (chondroitin sulfate synthase 1)
- CCND1 (cyclin D1)
- PER2 (period circadian regulator 2)
- SPRED2 (sprouty related EVH1 domain containing 2)
- RNF220 (ring finger protein 220)
- CYB5R3 (cytochrome b5 reductase 3)
- PDK3 (pyruvate dehydrogenase kinase 3)
